Organism: Homo sapiens
Source: Enrichr library LINCS L1000 Chem Pert Consensus Sigs
Set type: genes differentially expressed after treatment with a drug or compound
Resource: https://maayanlab.cloud/sigcom-lincs/#/Download

Up-regulated or higher (246):
ACKR3, ACTB, ACTC1, ADAM10, ADH1B, AHNAK2, AK1, ANGPT1, AQP3, ARMCX2, ASPM, AURKA, AURKB, AUTS2, BBOX1, BCL3, BHMT, BIRC5, BLNK, BTG2, BUB1, CA12, CALML3, CAPG, CAPN2,
CAVIN1, CAVIN3, CCNA2, CCNB1, CCNF, CD14, CD36, CD53, CDC20, CDC25B, CENPE, CENPF, CES2, CFTR, CKB, CLCA1, CLIC3, CPA3, CRABP2, CRYAB, CX3CR1, CXCL14, DBP, DCK, DCPS,
DEPDC1, DHCR24, DHRS1, DLGAP5, DSG1, DUOX1, DUOX2, EFEMP2, EHD2, EIF1AY, ELN, ERBB2, FABP4, FABP7, FADS2, FBN2, FCGBP, FCN1, FGFBP1, FLRT3, FMO3, FOCAD, FPGS, FZD2, GAL,
GAS1, GATA6, GBP1, GBP2, GNAS, GNLY, GSTA4, GSTT1, GZMB, HAS2, HEATR1, HMG20B, HMGB1, HMGB2, HMGCS1, HMGCS2, HMMR, HOPX, HOXA5, HOXC10, ID2, IDI1, IFIT1, IFIT3, IFITM1,
IFITM2, IFITM3, IGFBP4, IKZF1, IL11RA, IL32, IMPA2, INSIG1, ITGA3, JADE2, JCHAIN, KDM5D, KIF11, KIF20A, KLF6, KLHL9, KRT1, KRT10, KRT14, KRT15, KRT16, KRT2, KRT5, LBH, LDLR,
LGALS4, LIPG, LMNB2, LPCAT1, LPL, LSS, LY6D, MAB21L2, MARCKS, MCM3, MDFIC, MFAP4, MRPL15, MSMO1, MST1, MTRR, MUC2, MX1, MZB1, NDUFS6, NDUFS7, NEBL, NEK2, NES, NFATC4,
NPR3, NRIP3, NUCKS1, OLFML2A, OXA1L, PAX5, PBK, PCLAF, PCNA, PDLIM2, PEG10, PER3, PGGHG, PIGR, PIM1, PLCB3, PLCB4, PLEKHJ1, PLK1, POU2AF1, PPP1R14B, PRC1, PRDX2, PRF1, PTP4A3,
PTPN13, PTTG1, PUF60, PVALB, PXDN, RARRES2, RASIP1, RBM34, RBM8A, RBPMS, RRM1, RTL8C, RUBCNL, S100A10, S100A14, S100A7, S100A8, SCGB2A2, SDC1, SDHA, SELENBP1, SELENOP, SERPINB5, SERPING1, SETBP1,
SLC16A2, SLC2A6, SLC4A1, SLIT2, SOX11, SOX4, SPINK4, SPRR1A, SPRR1B, SRSF1, ST3GAL5, ST6GAL1, STAB1, STAP1, STARD5, STUB1, SUB1, SUPV3L1, SUV39H1, TACC3, TCF7L1, TCL1A, TGFBR2, TK1, TLE5,
TNC, TNFSF10, TNNC1, TOP2A, TPX2, TRAPPC3, TRIM29, TRIP13, TRIP6, TUBA4A, TUBB3, TUBB4B, TYRP1, UGT2B17, VPREB1, VPS28, VRK1, WDR70, XAF1, ZBED2, ZMIZ1

Down-regulated or lower (245):
ABCC1, ABCC4, ACVR1, ADCY1, ADD3, ADI1, AGO2, AGR2, AKAP12, AKR1C3, APLP2, APOD, ARG2, ARHGAP26, ARHGEF2, ARL4A, ARNT2, ARPP19, ASAP2, ASNS, ASRGL1, ATF4, ATP2B1, ATP6V0B, BAG2,
BAG3, BCL2A1, BEX4, BIRC2, BIRC3, BNIP3, CCL20, CDKN1A, CEBPG, CEMIP, CHAC1, CHIC2, CHORDC1, CHST11, CLDN10, CLGN, CMTM6, CNIH1, COBL, COCH, COL15A1, COLEC11, CORO1C, CPE, CRISP3,
CRYM, CSGALNACT1, CST3, CSTA, CTH, CXCL8, DCLK1, DDIT3, DDIT4, DEGS1, DLK1, DLX5, DNAJA1, DNAJB1, DNAJC12, DNAJC6, DOCK4, DST, DUSP4, DUSP6, DYNC1I1, EGR3, EIF1B, EIF5A, EMC3,
ENC1, EPCAM, EPHX1, EPS8, ESR1, EXOSC4, EYA2, FAM171A1, FASTKD5, FGF13, FGFR2, FKBP4, FTH1, FXYD3, GAD1, GALNT12, GAS7, GCC2, GCH1, GDF15, GLRX, GNPTAB, GPNMB, GPR137B, GREB1,
GRIA2, GULP1, HECA, HEY1, HIC2, HMGA1, HMOX1, HOMER1, HPCA, HSPA1A, HSPA4L, HSPA6, HSPA8, HSPD1, HSPH1, HTATIP2, IARS2, IER3, IFNGR1, IFRD1, IGFBP2, IL1R1, IPO13, JAG1, JOSD1,
KIF2A, KLHL2, KLHL23, KYNU, LAMC2, LARP6, LHFPL2, LY75, MAGEB2, MAP1LC3B, MAP2K1, MAP4K3, MDK, MLLT11, MLPH, MSLN, MT1M, MUC16, NCALD, NCK2, NDP, NPTX2, NPY, NQO1, NRGN,
NT5E, NTRK2, NUP58, OAT, OSER1, PCLO, PCSK1N, PDGFC, PDGFRA, PDP1, PEG3, PELI1, PHLDA2, PIR, PITPNC1, PLAT, PLCB1, PLEKHA5, PLEKHB2, PLIN2, PMAIP1, PMP22, POLR1C, POLR1D, PPM1H,
PRAME, PRKACB, PRKAR2B, PRNP, PSAP, PSAT1, PSPH, PTP4A1, PTPN3, QPCT, RAB5IF, RAMP1, RGS10, RGS17, RIPK2, RSL24D1, S100P, SAT1, SCG5, SCGB2A1, SESN1, SFRP4, SGK1, SH3YL1, SIDT2,
SLC25A36, SLC30A1, SLC31A1, SLC39A14, SLC7A11, SMARCA2, SMOX, SMURF2, SNAP23, SPARCL1, SPINT1, SPINT2, SPOCK1, SPRED2, SQSTM1, SRGN, SRPK1, ST18, STAR, STC1, STEAP1, STK39, STX1A, SYT1, TBPL1,
TFPT, TGFA, TMX4, TREM1, TRIB2, TRIB3, TRIM33, TSPAN7, TSPYL2, TXNRD1, UFD1, USP46, WASF1, WIF1, WSB2, XPNPEP1, YRDC, ZBTB18, ZDHHC7, ZNF267

Gene set: VER-155008
